Tpa-Stimulated Pre-B Leukemic 697 GSE126083 1
Homo sapiens, Enrichr library RNAseq Automatic GEO Signatures Human

Study: GSE126083
Set type: genes differentially expressed between conditions of a GEO RNA-seq study

Up-regulated or higher (250):
ADAM17, ADARB1, ADCY6, AFF3, AK1, ANGPT2, ANTXR2, ARHGAP18, ARHGAP25, ARHGEF2, ARMH1, ASAP1, ATP6V1A, BANK1, BIN2, BMF, BTBD3, BTG1, BTG2, CALCOCO1, CARD11, CBLB, CCL21, CCL3, CD248,
CD276, CD28, CD37, CD52, CD68, CD79A, CD84, CEMIP2, CFLAR, CHRM3, CIITA, CITED2, CKLF-CMTM1, CLEC17A, CLIP2, CLU, CMTM3, CNN2, CPXM2, CTSH, CXXC5, CYRIA, DDR1, DGAT2L6, DGKA,
DMBT1, DNAJB5, DNM3, DUSP2, DUSP6, ECM1, EGR2, EIF2AK3, ELK3, EMP1, EPHB6, ERBB2, EVI2A, FAM167A, FCHO1, FCMR, FCRLA, FGR, FSD2, GFI1, GPR18, H2BC21, HDAC7, HDAC9, HECW2,
HEXIM1, HEY2, HIVEP3, HLA-DMA, HLA-DMB, HLA-DQA1, HLA-DQB1, HLA-DRA, HTRA1, IER2, IFNGR1, IL15RA, IL16, IL21R, IL24, IL2RA, IL2RB, IL9R, IRS1, ITGB2, ITGB7, ITK, ITPKB, ITPR2, JAK3,
KALRN, KCNJ16, KCNJ2, KCNN4, KIR3DX1, KLK1, KRT79, LASP1, LAT, LCK, LCP2, LDLRAP1, LGALS1, LILRB4, LIMD2, LIMS1, LINGO1, LMO4, LRP10, LRRC28, LRRK2, MAML2, MAP2, MAP2K6, MB,
MDGA1, MFGE8, MICAL2, MMP14, MPG, MS4A1, MTSS1, MTURN, MYH14, MYO1E, NAB2, NADK2, NAPSA, NCOA7, NEDD9, NELL2, NFATC3, NME7, NMRK2, NPC2, NREP, NRGN, NTRK1, NUDT4, OACYLP,
OCSTAMP, OPTN, PDCD4, PDGFRB, PGPEP1, PHLDA1, PI16, PIK3C2B, PKDCC, PLCD3, PLEK, PLEKHA1, PNOC, POLD4, POU2F2, PPP2R5A, PREX1, PRF1, PRKD2, PRKD3, PRKG1, PSAP, PTGS1, PTK2B, PTPN7,
QPCT, R3HDM2, RANBP3L, RAPGEF3, RASA1, RASD2, RASGEF1B, RBFOX2, RBM17, RBMS1, RGS1, RGS13, RGS2, RGS3, RHOQ, RMDN2, RP11-574E24.3, RPS6KA1, S100A4, SAT1, SEC14L1, SEC14L2, SESN3, SH2B2, SLC12A6,
SLFN5, SMC6, SMIM14, SMPD1, SORL1, SOX13, SOX4, SPIB, SPOCK2, SPRY1, SPRY2, ST3GAL1, ST3GAL5, ST6GAL1, STARD4, STAT2, STIM1, STIM2, STING1, STX1A, SWT1, SYT1, SYT12, TBC1D10C, TCTN1,
TGFBR2, TIMP1, TMC6, TMC8, TMCC2, TMEM132A, TMT1A, TNFRSF9, TNFSF4, TPST2, TRAC, TRAF3IP3, TRIB1, TRIM38, TTC24, TXLNB, UBE2H, UNC5D, USP2, VPS45, WARS1, WHAMM, YPEL2, ZFP36L1, ZYX

Down-regulated or lower (250):
ERCC6L, DNMT1, MTCL1, GMNN, MCM7, EDEM1, TPX2, BRIP1, HPS4, UBE2S, NTN1, ECT2, CDT1, MT1G, GINS3, PSMC3IP, RBL1, PHGDH, CDC6, TEDC2, GPRIN1, DNA2, SHMT1, FEN1, POLQ,
BRCA2, JPH1, GTSE1, GGH, NME4, HJURP, VSIG10, BRCA1, MCM2, LMNB1, BIRC5, TYMS, CDC25A, RNASEH2A, CKS1B, C9orf40, WDR76, RFC3, MEGF11, HMMR, RECQL4, MCMBP, MCM4, CCNB1, SLC7A2,
PKMYT1, POLE3, ANKS6, DUSP9, TUBB, ISM1, KIF20B, UGT3A2, ALYREF, TTC7A, TUB, XRCC3, KIF23, PRC1, HAUS6, DSN1, HELLS, CEP78, SLC44A3, ZWINT, DIAPH3, RP11-424C20.2, CHEK1, POLD3, DNAJC9,
PLK4, CCNF, NCAPG, PSMA6, NDC80, ANKS1B, CIT, CIP2A, KIF14, MT1X, PCLAF, TCF19, TACC3, IPO5, CDC45, MMS22L, TERT, TIMELESS, TOP2A, CACNG4, SKA3, AURKB, MBNL3, EXO1, WDR62,
EPHA3, KNL1, CLSPN, ELOVL2, FAM111B, H2AX, NCAPH, C21orf58, KIF18A, CCNA2, TUBB4B, FANCG, GINS2, RAD54L, ARHGAP11A, E2F8, TONSL, FANCI, CKAP2L, CCND3, SPATA13, BAHCC1, SAPCD2, CENPF, KIF11,
CCNE2, RFC4, SOCS2, NUSAP1, MCM6, ORC6, KIFC1, DTL, IGSF3, WDHD1, BARD1, PBK, TMEM97, CSRP2, RFC2, SHCBP1, RRM1, LIG1, FBXW7, RAD51, TIMP2, IGLL1, TCL1A, CENPU, GJC1,
SGO2, TTF2, DUT, VRK1, USP1, STIL, MAGI1, TUBA1C, DCLRE1B, CSE1L, NT5DC2, GINS1, SLC29A1, SLC25A10, CBFA2T3, KIF15, POLA2, NCAPG2, SERINC5, ATAD2, ESCO2, TENM4, TOPBP1, FIGNL1, AURKA,
CENPE, CDCA8, BUB1, POLD1, CDCA2, E2F2, ANLN, SMC4, MND1, RRM2, RACGAP1, VAT1L, HMGB2, SPC24, TICRR, HIRIP3, KNTC1, TK1, RFC5, ATAD5, NASP, POLA1, NID2, H2AZ1, KIF22,
PHLDB2, MCM3, CISD3, DDX39A, ODF2, ASPM, AFF2, KIF20A, SGO1, ZNF367, MCM10, CEP55, CDCA7, MAD2L1, UHRF1, DTYMK, SPAG5, E2F7, MYBL2, FOXM1, ORC1, E2F1, BRI3BP, TTK, PCNA,
FKBP11, KIF2C, ESPL1, MCM8, TUBA1B, CHAF1A, PTPRF, BLM, CHAF1B, DHFR, SACK1D, KIF18B, CENPO, ASF1B, CDCA3, CDK1, FANCA, XRCC2, SMC2, MPP7, CENPH, PAICS, CDCA5, DLGAP5, INCENP
